# Sunitinib_NCI-H1792

Organism: Homo sapiens
Source: Harmonizome dataset Tahoe Therapeutics Tahoe 100M Perturbation Atlas
Set type: drug perturbation
Association: gene-drug perturbation associations by differential expression of gene following drug perturbation
Measurement: gene expression by RNA-seq

Sunitinib perturbation in NCI-H1792 cell line (Tahoe Therapeutics)

Increased expression (100):
GLCCI1 HIF1A CD44 ARHGAP5 PTPN12 SIPA1L1 PITPNC1 FAM20C TFPI ITGA2 CD55 MAP4K4 HMGA2 TM4SF1 OSMR NRP1 TFPI2 NPC1 AKAP12 RAB27B FNDC3B ANTXR2 KYNU SPRED2 CTNND1
NTN4 PALM2AKAP2 ZEB2 IMMP2L RAP1B RASSF8 VMP1 LOX SRGAP1 STC1 PARP14 PDE4D IL6ST ZMYND8 SAMD9 HAS2 NUMB EXT1 DPYD WSB1 NCOA7 STAT1 AKAP13 SEMA3A TRPC4AP
MSRB3 NAMPT ZNF804A MAN2A1 NR3C1 BMAL2 AHNAK DCBLD2 EHBP1 ARID5B GPRC5A DAB2 RBMS1 TIMP1 VCL SMAD3 LHFPL2 STK38L TOP1 EFNA5 TGM2 ENOSF1 SERPINB6 ETV6 GPAT3
RAD51B VRK2 B4GALT5 ADD3 RNF149 PID1 PCNX1 PTBP3 SMURF1 PSD3 ERBIN ZBTB38 WWTR1 TPT1 ACTR2 ZBTB20 BPTF ABI1 ZFAND6 MYO10 YWHAZ HS2ST1 MEIS1 CYP1B1 ATXN1

Decreased expression (100):
HSP90B1 GOLGA4 P4HB FTL IGFBP3 MEF2A PCBP2 ITPR1 HSPA5 NDRG1 PTMA RPLP1 EEF2 RPS6 GFPT1 SDK1 ERO1A FAM13A VIM RPS12 RBPJ TTC3 FOSB RAB1A CDH13
ANKRD28 DDIT4 HILPDA FOS KTN1 DDIT3 PPP1R15A RPS3 RPL5 VEGFA SOS1 HSP90AB1 NFATC2 ARF4 ESYT2 NAP1L1 FTH1 RPL11 CALU PIAS2 BHLHE40 RABGEF1 MORF4L2 COPA NAV2
SEC24A PKM HNRNPA1 HSP90AA1 RPL36 RPL31 CDK2AP2 JARID2 PDK3 MRPS6 RPL37A RPL23 UBA6 BNIP3L PDIA3 PARP8 ACBD3 RPS8 CXCL8 HELZ DTNA YBX1 EIF2AK3 CA12 ZNF292
KDM5B SEC31A MT2A KDM2A RIOK3 MTSS1 EZR BCAT1 HSPA9 PYGL RPL28 FOSL1 RPS17 KMT2C GBE1 RPL17-C18orf32 HM13 ARIH1 FBN1 LRRC8C LDHA MYADM BRD2 PLOD2 RPS19
